Set: CPC014 HA1E 6H-BRD-K40300908-10.0
Species: Homo sapiens
Database: Enrichr library LINCS L1000 Chem Pert
Set type: genes differentially expressed after treatment with a drug or compound
Resource: https://clue.io/

Up-regulated or higher (42):
EVI5 SFRP1 SERPINB3 MELK NR0B1 NOX4 DLGAP4 SATB1 TMEM230 AMZ2 CALU CDC14B ENPP1 CLEC4A NR0B2 ETF1 CENPC DBH JMJD7 PTK2B RGS9 CLOCK CLCN7 CEND1 IGHM
RIMS2 C6orf62 NPHP4 ABCC3 CXCL2 FLJ42627 CMAS TP53BP1 GAPDH PMS2P5 SPR CRIM1 DNMT1 CHPF2 CDH3 DENR NR3C1

Down-regulated or lower (27):
- ARHGAP35 (Rho GTPase activating protein 35)
- ANXA11 (annexin A11)
- ARID5B (AT-rich interaction domain 5B)
- ADSL (adenylosuccinate lyase)
- CD2AP (CD2 associated protein)
- ZSCAN5A (zinc finger and SCAN domain containing 5A)
- RNH1 (ribonuclease/angiogenin inhibitor 1)
- HLA-DRA (major histocompatibility complex, class II, DR alpha)
- COL18A1 (collagen type XVIII alpha 1 chain)
- CD164 (CD164 molecule)
- CALM1 (calmodulin 1)
- ZNF862 (zinc finger protein 862)
- ZWINT (ZW10 interacting kinetochore protein)
- CD68 (CD68 molecule)
- ZNF821 (zinc finger protein 821)
- HEMK1 (HemK methyltransferase 1, mitochondrial release factors N(5)-glutamine)
- HNRNPD (heterogeneous nuclear ribonucleoprotein D)
- PLEKHM1 (pleckstrin homology and RUN domain containing M1)
- FPGS (folylpolyglutamate synthase)
- GATA3 (GATA binding protein 3)
- TACC2 (transforming acidic coiled-coil containing protein 2)
- CDK10 (cyclin dependent kinase 10)
- ASMT (acetylserotonin O-methyltransferase)
- PPP2R5D (protein phosphatase 2 regulatory subunit B'delta)
- ZWILCH (zwilch kinetochore protein)
- ZSWIM1 (zinc finger SWIM-type containing 1)
- KRT31 (keratin 31)
